# GSE183271 5 V 0 NICOTINAMIDE MOUSE

Organism: Mus musculus
Source: Enrichr library RummaGEO DrugPerturbations 2025
Set type: genes differentially expressed after treatment with a drug or compound
Resource: https://rummageo.com/

Up-regulated or higher (5):
Dgka, Nudt14, Zc3h15, Nipsnap2, Gtf2a2

Down-regulated or lower (569):
A4galt, Aamdc, Abhd12, Abhd17a, Ablim1, Aco1, Aco2, Acot13, Actn3, Acy3, Adam32, Adig, Adipor2, Adprh, Ahr, Alad, Aldh7a1, Alg9, Alkbh6, Amz1, Ankrd27, Ankrd42, Anxa2, Ap1m1, Aptx,
Arhgef16, Arhgef37, Arl2, Arpc5, Art4, Asb8, Ascc1, Atg101, Atp2b2, Atp5mc3, Atp5po, Babam1, Best2, Bhlhe40, Bloc1s2, Bloc1s5, Bmpr1a, Bola1, Brms1, Brpf3, Btbd1, C8a, Ca9, Caml, Capn12,
Capzb, Catsper3, Ccdc107, Ccdc120, Ccdc124, Ccdc163, Ccdc24, Ccdc27, Ccdc28b, Ccdc71, Ccl27a, Ccnf, Cd151, Cd320, Cd5, Cd72, Cdc42ep2, Cdipt, Cdk2, Cdkn3, Cdpf1, Cela2a, Cenpl, Cep135, Cep63,
Cep68, Cfap46, Cfap90, Chadl, Chchd5, Chdh, Chmp2a, Chp2, Chst12, Cimip1, Ckb, Clasrp, Clpb, Clpx, Clta, CMTM2, Cnpy2, Cntnap3, Coa6, Coa7, Col19a1, Commd4, Cops7a, Cpsf3, Cr1l,
Crip2, Crtc1, Crybg1, Crybg3, Csf1r, Csnk1d, Ctnna3, Ctxnd2, Cyb5a, Cyp27a1, Cyth4, Dars1, Dcakd, Ddt, Ddx11, Ddx25, Ddx39b, Ddx49, Def6, Dhdds, Dhx16, Dhx40, Dimt1, Dis3l, Dkk1,
Dmac2l, Dnajc11, Dnajc15, Dnajc18, Dnlz, Dnpep, Dnttip1, Dop1a, Dpep3, Dph3, Dpysl5, Dtd1, Dydc1, Dydc2, E4f1, Eaf2, Ebi3, Edf1, Eef1d, Eefsec, Efhc2, Eif2b2, EIF2S3, Eif3d, Eif3f,
Eif3g, Eif3l, Eif3m, Elp3, Emc3, Emc8, Eme2, Endog, Entrep3, Epha3, Ercc3, Ergic3, Eri3, Esd, Evx1, Fam13b, Fam151a, Fam162a, Fam162b, Fam25a, Fancd2, Fdps, Fdx2, Fetub, Fezf2,
Fgf8, Fhip1a, Fibp, Figla, Flad1, Flii, Focad, Foxp2, Ftsj1, Fyttd1, Fzr1, Ganab, Gja4, Glrx3, Glul, Gpatch4, Gpr107, Gpx4, Gramd2b, Gtpbp8, Gtsf1l, H2ac25, Hars1, Haus8, Heatr1,
Hgs, Hikeshi, Hint2, HLA-DOA, Hmox2, Homer1, Hps6, Hrk, Hs3st5, Hspbap1, Hycc1, Idh3g, Idnk, Igbp1, Igf1, Igf1r, Il17rb, Il1rap, Inpp5b, Insyn2a, Ipo13, Ipo9, Irf3, ISOC2, Izumo4,
Jam3, Kansl1l, Kat8, Kbtbd3, Kcnk18, Kif11, Kif22, Kif24, Klhdc10, Kntc1, Krtcap2, Lage3, Lama5, Lamc1, Lancl1, Lca5l, Lclat1, Lcmt2, Lcorl, Lct, Ldlrad4, Lrpap1, Lrrc36, Lrrc45, Lrrc59,
Lypd6b, Lyrm1, Macrod1, Map2k2, Mapk13, Mapk9, Masp1, Mbd6, Mcm3, Mcm5, Mdc1, Mdh2, Meaf6, Mecr, Med29, Med9, Mfsd2a, Mgmt, Mindy4, Mlkl, Mlycd, Mme, Mon1a, MORC2, Mrpl11,
Mrpl15, Mrpl36, Mrpl39, Mrpl41, Mrpl43, Mrpl49, Mrpl50, Mrpl52, Mrps10, Mrps11, Mrps35, Mrps6, Mms19, Mterf4, Mtln, Mtnap1, Mto1, Mtrr, Mtx1, Mus81, Mvp, Mybbp1a, Myg1, Mylpf, Mymx,
Myo5a, Myo9b, Nat9, Naxe, Ndufaf6, Ndufb10, Ndufb7, Ndufs2, Ndufs7, Ndufv1, Nemp2, Ngef, Nherf1, Nherf2, Nipal2, Nipsnap1, Nkx3-1, Nme3, Noc2l, Nol12, Nono, Nosip, Npat, Nploc4, Nr1d1,
Sf1, Nrg1, Nsl1, Nub1, Nubp1, Nudcd2, Nudt16l1, Nudt9, Nufip1, Nup133, Nxf1, Oca2, Oxa1l, Padi1, Pafah1b2, Pagr1a, Palm3, Papolg, Park7, Pccb, Pdcd2, Pde1b, Pdhx, Pdia3, Pdlim7,
Pex12, Pfkp, Pglyrp2, Phaf1, Phc1, Phka2, Phpt1, Pi4ka, Pik3c3, Pik3r4, Pin4, Pitpna, Pitrm1, Pja1, Plekhb1, Plekhg3, Plekhh3, Plpp3, Pmpcb, Poln, Polr1a, Rpa2, Polr1c, Polr1e, Polr1h,
Polr3c, Polr3g, Polr3h, Polrmt, Ppid, Ppp1r11, Ppp1r12b, Ppp1r12c, Pqbp1, Prickle3, Prkag1, Prkdc, Prm2, Prmt7, Prpf18, Prr14, Prr18, Prss12, Prxl2b, Psmb7, Psmc3ip, Psmc4, Psmd6, Psmf1, Tep1,
Ptges3l, Ptgis, Ptpn18, Ptpn6, Ptprt, Pudp, Pusl1, Pwp2, Rabgef1, Rangrf, Rbm42, Rce1, Rec114, Reep2, Rer1, Rex1bd, Rfesd, Rgl2, Rhbdf1, Rhot2, Rnasek, RNASET2, Rnf182, Rnf40, Rp1,
Rpl10a, Rpl19, Rpl23a, Rpl24, Rpl7a, Rpp30, Rps20, Rps23, Rps25, Rps3, Rps4x, Rps5, Rps6, Rps9, Rpsa, Rrp12, Rspry1, Rtcb, Rufy1, Ruvbl2, S1pr3, Sac3d1, Sap30bp, Saxo5, Saysd1,
Sbk3, Sco2, Sdf4, Sec14l1, Sec24b, Sh2d4b, Shf, Shroom3, Sipa1, Slc15a4, Slc23a3, Slc25a32, Slc35f6, Slc38a9, Slc44a5, Slc4a5, Slc68a1, Slc7a9, Slco4a1, Slx9, Smarcal1, Smim20, Smim22, Smim9, Smyd2,
Snrnp25, Snrpd2, Sort1, Spata17, Spint1, Sptan1, Sptlc3, Sqle, Sra1, Srprb, Srrd, Ss18l1, St7l, Stn1, Sulf2, Supt3, Sys1, Szrd1, Tada2b, Taf1b, Tbc1d10b, Tbc1d7, Tcp1, Tdrd9, Tecr,
Tefm, Tektl1, Tert, Tfip11, Tgfbrap1, Thap4, Timm10, Tkt, Tln1, Tmed3, Tmeff2, Tmem126a, Tmem126b, Tmem147, Tmem184b, Tmem186, Tmem19, Tmem217, Tmem255b, Tmem256, Tmem276, Tmem39b, Tmem9, Tmem97, Tnip3,
Tprg1, Traip, Trappc4, Trappc5, Trim27, Trir, Trmt2a, Trpm7, Tuba1b, Txndc9, Tyw2, Ubac1, Ubl7, Uck2, Ufd1, Uqcrfs1, Urod, Use1, Usp39, Uxt, Vmp1, Vps11, Vrk3, Wdr91, Wdr93,
Wwp2, Xrcc1, Yif1a, Ypel1, Ythdf1, Zar1l, Zbtb6, Zbtb8b, Zbtb9, Zfand2b, Zfp414, Zfp583, Zfp593, Zfp703, Zfp865, Zmat5, ZNF839, Znrd2, Zpr1

Study: GSE183271
